Set: CPC006 PC3 6H-rosiglitazone hydrochloride-80.0
Species: Homo sapiens
Database: Enrichr library LINCS L1000 Chem Pert
Set type: genes differentially expressed after treatment with a drug or compound
Resource: https://clue.io/

Up-regulated or higher (58):
- AAK1 (AP2 associated kinase 1)
- ADCYAP1 (adenylate cyclase activating polypeptide 1)
- ADRA1A (adrenoceptor alpha 1A)
- ALDH1A3 (aldehyde dehydrogenase 1 family member A3)
- APOE (apolipoprotein E)
- ASGR2 (asialoglycoprotein receptor 2)
- ATF1 (activating transcription factor 1)
- ATP6V0C (ATPase H+ transporting V0 subunit c)
- ATP6V1E1 (ATPase H+ transporting V1 subunit E1)
- B4GALT4 (beta-1,4-galactosyltransferase 4)
- BBS4 (Bardet-Biedl syndrome 4)
- BET1 (Bet1 golgi vesicular membrane trafficking protein)
- BRCA2 (BRCA2 DNA repair associated)
- C6orf62 (chromosome 6 open reading frame 62)
- CASP1 (caspase 1)
- CBFA2T2 (CBFA2/RUNX1 partner transcriptional co-repressor 2)
- CCL17 (C-C motif chemokine ligand 17)
- CCNF (cyclin F)
- CEP290 (centrosomal protein 290)
- CFH (complement factor H)
- CLEC16A (C-type lectin domain containing 16A)
- CTBP2 (C-terminal binding protein 2)
- CTNNAL1 (catenin alpha like 1)
- CTRB2 (chymotrypsinogen B2)
- CYP2R1 (cytochrome P450 family 2 subfamily R member 1)
- DCAF6 (DDB1 and CUL4 associated factor 6)
- DNTTIP2 (deoxynucleotidyltransferase terminal interacting protein 2)
- DPM2 (dolichyl-phosphate mannosyltransferase subunit 2, regulatory)
- DSG2 (desmoglein 2)
- EBLN2 (endogenous Bornavirus like nucleoprotein 2)
- GAR1 (GAR1 ribonucleoprotein)
- GPX2 (glutathione peroxidase 2)
- HNRNPH3 (heterogeneous nuclear ribonucleoprotein H3)
- HOMER2 (homer scaffold protein 2)
- HSPG2 (heparan sulfate proteoglycan 2)
- IL16 (interleukin 16)
- INAVA (innate immunity activator)
- ISG20L2 (interferon stimulated exonuclease gene 20 like 2)
- KAT6B (lysine acetyltransferase 6B)
- MCM3 (minichromosome maintenance complex component 3)
- NALF2 (NALCN channel auxiliary factor 2)
- NOS3 (nitric oxide synthase 3)
- NOTCH1 (notch receptor 1)
- NPC1 (NPC intracellular cholesterol transporter 1)
- NPY4R (neuropeptide Y receptor Y4)
- PDHX (pyruvate dehydrogenase complex component X)
- PTPRC (protein tyrosine phosphatase receptor type C)
- PTPRO (protein tyrosine phosphatase receptor type O)
- RBX1 (ring-box 1)
- SGF29 (SAGA complex associated factor 29)
- SLC27A3 (solute carrier family 27 member 3)
- SMNDC1 (survival motor neuron domain containing 1)
- TBXA2R (thromboxane A2 receptor)
- TGFBR2 (transforming growth factor beta receptor 2)
- TMEM97 (transmembrane protein 97)
- ZNF451 (zinc finger protein 451)
- ZNF821 (zinc finger protein 821)
- ZNF862 (zinc finger protein 862)

Down-regulated or lower (35):
ACSBG1, ADAM23, ADK, ANK2, APOOL, BBIP1, BHMT, BTN3A1, CAP2, CAPN10, CASP6, CCT8L2, CLPP, CTTN, CUL9, CYP2A7, DENR, DIDO1, ERAP1, FAM184A, GFI1B, GRM1, KCNJ5, LDB3, LHCGR,
LRPAP1, MTCL1, NPRL2, PIGF, PRAF2, RNPS1, RPAP1, SPAG7, TLCD3A, WASHC3
